Gene list: Bosentan (hydrate)_A549
Species: Homo sapiens
Database: Harmonizome dataset Tahoe Therapeutics Tahoe 100M Perturbation Atlas
Description: Bosentan (hydrate) perturbation in A549 cell line (Tahoe Therapeutics)
Set type: drug perturbation
Association: gene-drug perturbation associations by differential expression of gene following drug perturbation
Measurement: gene expression by RNA-seq

Increased expression (100):
HSP90AB1 HSP90B1 IGFBP3 GOLGA4 SPAG9 ERO1A USP3 KDM3A MACF1 FMNL2 NPM1 NDRG1 NUP58 UACA FAM13A SEC31A UBA6 SAMD4A SUCO NBAS RAB1A GBE1 WAC HELZ SRP54
ATP13A3 USP47 ESYT2 ZCCHC7 MDM2 ERRFI1 GFPT1 DENND4A ALDH1A1 PPP1R15A PDIA6 BZW1 PSMD14 SEC24A RND3 TRA2A PUM2 HNRNPU IQGAP1 ENO1 AKT3 TFG EFNA5 ACBD3 DAPK1
EIF3A PGK1 HSPA5 ADAM17 EGLN1 FNBP1L NGLY1 ZEB1 USP34 BNIP3L TMF1 GOLGB1 ANKRD11 BTAF1 ZNF654 COPA ZFC3H1 INSIG2 PRAG1 HNRNPA1 YWHAQ PTPRJ NAV2 PCBP2 ACVR1
KDM6A QKI FGFR1 PRKCA MYH9 WDR45B TRPM7 TOP2B HNRNPDL RBPJ USP37 ATP2C1 TMEM65 EIF2AK3 PICALM CANX KDM2A IARS1 GNL3 ASCC3 RERE KMT2E UBA2 MINDY2 CXCL8

Decreased expression (100):
PDE4D, PDE10A, MT2A, CYP24A1, TMSB10, KYNU, SERPINE1, OSMR, IGFBP4, RPS19, BASP1, PAPPA, ARHGAP26, TFPI, CMIP, FNDC3B, STAT1, VCL, ANXA2, SMAD3, RNF213, DCBLD2, GAPDH, IGF1R, FTL,
NCOA7, CRIM1, ACTN4, MT1X, CSGALNACT1, IMMP2L, TM4SF1, RPL23, GLIS3, COXFA4L3, KLF7, TXNRD1, FTH1, RIGI, HIF1A, DDX60L, PABPC1, NAMPT, ASPH, RPL19, RPL26, ITGA2, RPL12, RRBP1, ITGB5,
GRAMD1B, RTN4, CD55, PARP14, BICC1, RPL13A, NRP1, GPRIN3, ITGB1, WWC1, BMAL2, BMERB1, KRT81, RPS24, DSCAM, SH3KBP1, RACK1, TNS3, SMURF2, PHLDB2, ZBTB20, AOPEP, EXT1, AXL, RPS3,
EIF4A1, TGM2, PTGS2, TBC1D8, ETV6, NPC1, WWOX, BHLHE40, RPLP1, RPL18, NRG1, ZFAND6, DOCK5, RPS16, GPCPD1, RPL37A, SSH1, RPL35A, POLR2A, PDE8A, PFN1, DGKD, SLC25A37, RBBP6, NRIP1
